# Angiogenic Imbalance Precedes Complement GSE103670 1

Organism: Mus musculus
Source: Enrichr library RNAseq Automatic GEO Signatures Mouse
Set type: genes differentially expressed between conditions of a GEO RNA-seq study

Up-regulated or higher (250):
Epcam, Hoga1, Plac8, Cfh, Tmem221, Cst3, P4ha3, C1rb, Aqp8, Dstn, Tnfaip8, Fam163a, Crip1, Clec1b, Hpse, Pea15a, Rbm45, Adgrf1, S1pr3, Kifc3, Cfi, Mt4, Slc28a3, Fxyd3, Ccnj,
Serpinb1c, Gm8399, Rps3a2, Serpina1e, Hdhd3, Fxyd6, Gch1, Kcnab1, Tlr2, Pcolce, Ifi202b, Rps18-ps5, Aqp5, Gm6685, Cbr1b, Napsa, Rbp7, Gm13456, Nfe2l3, Rpl34-ps1, Rps2-ps10, Pdgfrl, Gm8210, Rem1, Hebp1,
Prdx2, Cbr2, Aox3, Ttpa, Klk1, Zfp862-ps, Pigr, Gm5900, Fads2b, Ppihl, Gm14292, Gadd45a, Grk5, Gm2427, Lox, Gm11942, Pinlyp, Exosc6, Steap4, Kpna2rt, Rps3a3, Gm10240, Serpinb9b, Zfp605, Rps25-ps1,
Ndufa12-ps, Skint10, Hebp2, Plat, Cfap54, Scarb2, Plscr2, Sgms2, Sytl1, Gpx1, Plppr1, Ano10, H2-T10, Ethe1, Slc20a1, Acbd4, Tpsab1, Gdpd3, Cp, Abhd5, Ppp1r14c, Sgip1, 4930522L14Rik, Tent2-ps1, Rab15,
Hfe, Zfp868, Rnf150, Ccl8, Inpp5f, Gm13841, Rnps1-ps, Rps18-ps6, Cyba, Gm14681, Glo1-ps, Fah, Elapor1, Bfsp1, Bend6, Pla2g7, Gm5510, Sox9, Arsk, Trim34b, Ang, Cdc14b, Ap3m2, Tspan1, Dhrs7,
Slc35g1, Gm10167, Msh2, Tfrc, GM13225, Havcr1, Spink1, H2-T27, C1s2, Nmb, Ear2, Zfp949, Kng1, Atp10d, Krt18, Gm5886, Prxl2a, Krt83, Sparcl1, Rftn2, Sct, Aldh1a1, Rps7-ps3, Arg2, Gm8010,
Mfge8, Gm6368, Ear1, Guca2b, Tdg-ps2, Clu, C3, Gm16439, Dpysl3, Gpat3, Prss28, Mrpl48-ps, Acsl3, Kcne4, Tmod4, Ccdc80, Tnfsf18, Tpm3-rs7, Id1, Gm13370, Abcb1b, Slc17a4, Psd, Alad, Dpt,
Slc5a8, Rbm46, Csf1, Ca12, Lrrc3b, Enpp1, Unc13a, Spint1, Plcb1, Gm6969, Rbfox3, Cst13, Gm6206, Gm6166, Tnni2, Gm7993, Ehf, Selenbp2, Cda, Tmprss4, Tmprss11a, Foxs1, Vit, Plscr4, BC022687,
Efs, Dynlt1f, Cacna1a, Gm9260, Adss1, Gm2a, Ciapin1, Gm13328, Stk19-ps1, Igfbp3, Mvd, F3, Kank4, Atp6v0c-ps2, Gm8797, Gm15459, Nt5e, RP24-77E13.10, Krt23, Ubb-ps, Hsd11b2, RP24-229E19.1, Fcgbp, Krtdap, Fdx1,
Wfdc18, Gm15428, Rnase4, Pgap1, Sult1d1, Nkd2, Gm8730, Col26a1, Nim1k, Nckipsd, Actn3, Calm2, Slc22a17, Gm12892, Upk3bl, Acad8, Serpine2, Gm7887, Hspb7, Gm5436, Mmp2, Prss35, Tdg-ps, Uchl1, H2af-ps2

Down-regulated or lower (250):
2210408I21Rik, 4833420G17Rik, 4930486L24Rik, 6030458C11Rik, A2m, Abhd14a, Abr, AC149090.1, Acsl1, Acsl4, Adgre5, Adi1, Adra2b, Ahcy, Ahnak2, Aldh1b1, Ap4e1, Arap2, Asph, Atg4a, Atosa, Atp10a, Atp6v1d, B3gnt3, BC061237,
C1ra, C1s1, Cacng7, Cant1, Card14, Casp9, Cbx2, Cc2d2a, Ccbe1, Ccdc9b, Cd244a, Cd38, Clca3a1, Clcn7, Cldn34c1, Clns1a, Cpne1, Cryaa, Cx3cl1, Cyld, Dcst2, Dennd4c, Dgke, Dpep1, Drp2,
Dusp23, Dut, Ehd3, Eif3j1, Eif4g3, Eln, Emilin2, Eml6, Eno1, Epas1, Epb41l4a, Ergic1, Fads6, Fanca, Ffar4, Fnip2, Foxred2, FUT10, Gaa, Gbp6, Gbp8, Gdpd5, Ggps1, Glb1, Gm10073,
GM20388, Gm5537, Gnpat, Gucy1b1, Gsr, Gvin3, H2-D1, H2-M1, H2-Q4, H2-T22, H2-T23, Hdhd2, Hephl1, Hjurp, Hmga1, Hp1bp3, Hpdl, Hspa8, Hypk, Ifi211, Ifi213, Ifnar1, Ift140, Igsf11, Igsf3,
Igsf9, Iigp1c, Insm2, Ivd, Jam3, Kcnab2, Kcnv2, Kdsr, Kit, Klra3, Klrb1c, Kpna2, Kras, Ldhd, Lpar2, Mab21l4, Macroh2a1, Manba, Manbal, Medag, Mertk, Mettl13, Mfn2, Mindy2, Mmp28,
Mndal, Mob3b, Mri1, Mxra8, Myh13, Myo7a, Ndufa12, Nebl, Noc2l, Nox4, Nrcam, Nrip2, Nrn1, Nvl, Nxpe2, Nxpe4, Odc1, Or55b3, Osgin1, P2rx2, P2ry6, Padi2, Pakap, Parp3, Pde8a,
Pdpn, Pgp, Pik3r4, Pla2g12a, Rbp4, Ppl, Prdm16, Prelid3a, Pkd2, Psg23, Purg, Qrfpr, Rab27b, Rab6b, Ralgps2, Rbl2, Rec8, Rint1, Rnf213, Rnps1, Rpl21, Rpl29, Rpl34, Rps18, Rps2,
Rps3a1, Rps7, Rptor, Rsad2, Rtkn2, Schip1, Serpine1, Sez6l, Shroom3, Slc16a2, Slc25a33, Slc26a11, Slc27a6, Slc28a2, Slc28a2b, Slc39a11, Slc39a2, Slc49a3, Slc7a2, Slco5a1, Slf1, Slfn8, Spata21, Spire1, St3gal2,
Stac2, Stard10, Stx11, Synpr, Tac2, Tafa5, Tbc1d1, Tcam1, Tdg, Tgm6, Thap6, Tlr12, Tmem100, Tnfrsf23, Tnfsf4, Tpm3, Trabd2b, Trem2, Trim12a, Trim30a, Trim30d, Trim34a, Tsku, Tsnax, Tspan18,
Ttf2, Ubash3b, Ubc, Ube2j1, Ubfd1, Unc5a, Unc5b, Upk1b, Usp2, Usp53, Uvrag, Vgf, Wipf3, Wrn, Zbtb7c, Zfp365, Zfp711, Zfp738, Zfp874a, Zfp950, Zfp951, Zfp97, Zfp982, Zfp984, Znf41-ps

Study: GSE103670
